Organism: Homo sapiens
Source: Harmonizome dataset LINCS L1000 CMAP CRISPR Knockout Consensus Signatures
Set type: gene perturbation
Association: gene-gene associations by differential expression of gene A following perturbation of gene B
Measurement: gene expression by L1000 assay

Increased expression (248):
CSTA, DEFB1, KRT14, MAGEA3, LSM5, GIMAP6, COCH, RNASE6, TM4SF1, STEAP1, FGF13, RBM3, AQP3, CD52, LCN2, PDZK1IP1, SFN, TRIM29, CETN2, CCL20, BIRC3, CCL19, CCL5, ITGAV, ACTA2,
GNG11, CD3D, SKAP2, CD8A, ENTPD1, TUBB2A, XIC, ARHGEF3, SERPINA1, CD48, CD93, KRT15, CD69, RBKS, RGS10, ALDH1A1, TMEM14B, KYNU, IFI44, HPGD, H1-2, SELL, MLF1, RCAN1, S100A2,
CASP7, H2AC6, PEX2, IFT25, PERP, RGS1, MXRA7, POLR1D, COX7B, MDK, PLCB1, CXCL12, GZMA, EAPP, ARL4A, CLIC2, MAP2K6, FYB1, GTF2H5, GSTO1, HSPB1, TFDP2, KRT5, PIP, LIMS1,
TXNDC9, ATOX1, PRPS2, LY96, PRAME, IL15, KRT17, S100A7, GIMAP4, XPO7, SAR1B, XCL1, MSMO1, PDCD10, LPAR6, CCL21, SSBP2, CD14, BCL2A1, FUCA1, GZMK, CYP1B1, SERPINB9, C1orf115, RARRES1,
METTL5, HERC6, CD86, CD59, CD2, ESD, SLA, PLGRKT, SPRR1B, PPP2R3C, WFDC2, GPR65, ATP5F1E, LBH, PRF1, CRYL1, TNFAIP3, EVI2A, PLS3, ORC4, MUC16, LY75, NHS, AKR1C3, MS4A4A,
TNFSF10, MCTS1, GCH1, GPR137B, SAMSN1, C1S, CDKN1A, RTP4, CTSH, CYTIP, PIR, TXN, CD200, IL2RG, CP, IFI16, SEC23A, PI3, ZNF277, ALCAM, TACSTD2, ZNF226, GOLT1B, EIF3M, COG7,
ELF3, VCAN, MMD, PSMA6, CDH1, TNFAIP8, FABP5, CASP4, ATF3, SERPINB6, F8, IFI27, TBL1XR1, IFIT1, SKIC8, SAT1, SNRPG, COL6A3, LY86, CXCL13, CKS2, ZNF185, COL15A1, CXCL14, CHN1,
CRIPT, A2M, CLU, MARCKS, LRIF1, ARPC3, TNFRSF1B, COXFA4, SLC35A3, QPCT, MNDA, LCK, BAG2, MAGEA12, MAGT1, RNF11, CHMP5, COA3, AGA, GNG10, SGMS1, BTG3, RGCC, C1orf54, PLSCR1,
PFDN4, H2BC5, S100A9, RRAS2, AZF1, ARHGAP15, IFIT3, CHPT1, NIBAN1, CFB, IGFBP2, PRDX4, EIF3I, OSBPL8, TWF1, MARCKSL1, CLEC2B, GPR183, PSMB3, DSP, CSRP2, AKR1B10, TBPL1, TRAF5, SELENOF,
IL2RB, POLB, KCTD12, CST7, SPON2, NT5C3A, POLDIP2, UCHL1, JCHAIN, TYROBP, DENND4C, GMFG, REL, HERC5, PLBD1, ITK, TSNAX, LCP1, ISG20, TGFBI, MOCOS, DAXX, LAMC2

Decreased expression (250):
DNAJA3, MBOAT7, RPS4Y1, TNNT1, TIMM22, ELANE, MMP1, RHOBTB3, BMP2, ATP1A2, BEX1, ACADVL, DHRS2, RTN2, EIF1AY, SLC75A1, AZU1, HOMER3, KDM5D, PFKM, PKD1P1, ASCL1, PRPF8, PXDN, NUDT9,
CA2, LRIG1, SLC38A1, DDX3Y, DNMT1, MYH10, MYBPC2, LMO3, EEF1A2, PDE4DIP, SEC14L1, PRTN3, PILRB, IRS2, TTN, MGLL, PTK2B, MYBPC1, NPIPA1, CTNND2, IPO13, NEAT1, SLIT2, COQ8A, DDX21,
BMP4, ANKRD11, NAA15, NBPF10, HNRNPM, FUS, MT1E, FLRT3, CDK11A, CKM, SPRY2, FNDC3B, SNRNP70, MTA1, CITED2, ENPP1, ATP2A2, EREG, RXRA, NOTCH1, HELLS, U2AF1, ATP2A3, DYNC1LI2, CILP,
SLC35D1, EIF4H, ELAC2, CAPRIN2, CACNA2D2, MYBL1, TFF2, MTCL1, TENT5A, CDV3, AKAP1, TFF3, CLIP2, PAX6, PLCB3, MYL2, CALCA, ANXA10, STIP1, CNR1, RET, KAZN, EIF6, PTPRE, IPO9,
HNRNPAB, SRRT, MT1M, P3H2, CA3, CALR, CCNL2, XYLT1, BRD4, ILF3, TIMP1, IRX5, TNNI1, EIF5A, NCOA3, PPFIA4, LONP1, DGKZ, PNN, OBSL1, NRCAM, HSD17B2, TNNC1, MSL1, SLC4A4,
PAPOLA, RPS6KA5, MED1, GNA11, WSB1, DDR2, NDRG4, SETD6, SRSF5, CNTN1, FUT1, AGAP1, MAN2C1, GUSB, TENT4A, SUSD6, MGRN1, PTBP1, KLHL41, CUX1, FRY, ENO3, PKP2, GLYR1, SIX1,
KCNK12, PTPRD, PLCXD1, PTPRZ1, PPIF, HNRNPA2B1, HTATSF1, ABAT, SRRM2, TRHDE, TLR4, RGS16, SERPINB8, PDPK1, METRN, GPM6A, PLXNA2, LMNB2, MAPK8IP3, SMARCC2, ACTA1, NUCLEOLIN, EMP3, TCERG1, FABP7,
CREB1, CSRP3, AP3D1, NEUROD1, SLC35E2B, PCDH8, KIF5B, DYNC1H1, MFAP2, SMPX, EIF4G1, RAPSN, NKTR, TRIO, FASN, DKK3, RANGAP1, SAFB, COL9A2, CLUH, KLHDC8A, BCAT2, L1CAM, SNHG14, SLC26A2,
FBN2, CAMP, TMEM164, WFS1, SMAD7, ALPK3, SOX11, RBM39, TGFB1, CTSZ, RAD23A, FXYD6, SPIN1, LRP8, TPM3, MYL11, CBX5, MYL1, NR5A1, CACNA1A, SFRP4, FLII, DHX15, CCKBR, CLSTN2,
KCNJ15, AMOTL2, PIEZO1, FST, SLC39A14, TPD52, ELN, EGR1, AHNAK, BAHCC1, TASOR2, USO1, SEL1L3, ACO2, ADORA1, MYH2, PABPC4, TLE2, CLTB, SETD5, NXN, DMPK, PTCH1, CLDN18, PLK2

Gene list: DPEP1
dipeptidase 1 (renal). The protein encoded by this gene is a kidney membrane enzyme involved in the metabolism of glutathione and other similar proteins by dipeptide hydrolysis. The encoded protein is known to regulate leukotriene activity by catalyzing the conversion of leukotriene D4 to leukotriene E4. This protein uses zinc as a cofactor and acts as a disulfide-linked homodimer. Two transcript variants encoding the same protein have been found for this gene. [provided by RefSeq, Jan 2012] (NCBI Entrez Gene Database, 1800)
Link: https://ncbi.nlm.nih.gov/gene/1800
